naloxone-1506
Homo sapiens, Harmonizome dataset CMAP Signatures of Differentially Expressed Genes for Small Molecules

Set type: small molecule perturbation
Association: gene-small molecule associations by differential expression of gene following small molecule perturbation
Measurement: gene expression by microarray

Increased expression (97):
CD37, CSF1R, MSX2, IL22, MC2R, CYB5A, TENT5C, DCAKD, EMID1, ENC1, MTA1, APOC1, ADAMTS12, ISG20, ASB1, NOX1, SLCO1C1, ZDHHC14, SLC1A2, TSC22D2, JADE2, DPF1, HFE, TANC2, SLC7A11,
CCNK, RBMS2, TEX15, C1QB, SEMA6A, GM2A, EFNB3, MEGF6, PMS2P2, PTGDS, DLK2, KAZALD1, ZNF79, NAB1, CEP290, TIMELESS, TBC1D19, GRK6, CEP164, MRM1, CTBP2, ACTL8, POMT2, ZMYM2, HLA-F,
CDKAL1, ZFP64, SLA, NDUFB7, EPHX2, AP5Z1, CERS4, EGR2, PCDH11Y, REST, FOXG1, DYRK3, ARHGEF17, CIDEB, RIN1, GJA9, HR, NEK9, BBS9, NFKBIL1, AUTS2, SPTBN1, HPCAL4, SLC6A6, RIMS3,
MTAP, NR4A2, ARVCF, STS, ARL4C, RUNX1, LPXN, HIC2, RHOH, PPP3R1, ADPRM, ZFTRAF1, DOCK5, IRF4, ARHGEF1, PLEKHF1, LOXL3, ABCA12, CD82, VPS53, H4C4, SYNJ2

Decreased expression (100):
- A4GALT (alpha 1,4-galactosyltransferase (P1PK blood group))
- ABHD14A (abhydrolase domain containing 14A)
- ALG12 (ALG12 alpha-1,6-mannosyltransferase)
- ARC (activity regulated cytoskeleton associated protein)
- ARRB1 (arrestin beta 1)
- ASPSCR1 (ASPSCR1 tether for SLC2A4, UBX domain containing)
- BCOR (BCL6 corepressor)
- C1orf105 (chromosome 1 open reading frame 105)
- C5AR2 (complement C5a receptor 2)
- CATSPERZ (catsper channel auxiliary subunit zeta)
- CBX4 (chromobox 4)
- CCDC85C (coiled-coil domain containing 85C)
- CCT6B (chaperonin containing TCP1 subunit 6B)
- CHML (CHM like Rab escort protein)
- CHST10 (carbohydrate sulfotransferase 10)
- CLCN6 (Cl-/H+ antiporter 6)
- CNGB3 (cyclic nucleotide gated channel subunit beta 3)
- CYP20A1 (cytochrome P450 family 20 subfamily A member 1)
- DDX6 (DEAD-box helicase 6)
- DENND4A (DENN domain containing 4A)
- DOC2A (double C2 domain alpha)
- EPB41L5 (erythrocyte membrane protein band 4.1 like 5)
- ETNK2 (ethanolamine kinase 2)
- F2R (coagulation factor II thrombin receptor)
- FGD1 (FYVE, RhoGEF and PH domain containing 1)
- GLCE (glucuronic acid epimerase)
- GMPR (guanosine monophosphate reductase)
- GNAZ (G protein subunit alpha z)
- GPRASP1 (G protein-coupled receptor associated sorting protein 1)
- GRPR (gastrin releasing peptide receptor)
- GSTA4 (glutathione S-transferase alpha 4)
- HERC5 (HECT and RLD domain containing E3 ubiquitin protein ligase 5)
- HLA-J (major histocompatibility complex, class I, J (pseudogene))
- HOXC13 (homeobox C13)
- HPN (hepsin)
- IFT140 (intraflagellar transport 140)
- IGFBP6 (insulin like growth factor binding protein 6)
- IP6K1 (inositol hexakisphosphate kinase 1)
- IPPK (inositol-pentakisphosphate 2-kinase)
- IRF2BP1 (interferon regulatory factor 2 binding protein 1)
- ITGA2 (integrin subunit alpha 2)
- KLF3 (KLF transcription factor 3)
- LOC100272216
- LRCH1 (leucine rich repeats and calponin homology domain containing 1)
- LRP6 (LDL receptor related protein 6)
- MAGEF1 (MAGE family member F1)
- MAP3K20 (mitogen-activated protein kinase kinase kinase 20)
- MAP3K6 (mitogen-activated protein kinase kinase kinase 6)
- MAPKBP1 (mitogen-activated protein kinase binding protein 1)
- MICAL3 (microtubule associated monooxygenase, calponin and LIM domain containing 3)
- MMP2 (matrix metallopeptidase 2)
- MON1B (MON1 vesicular trafficking associated B)
- MYBBP1A (MYB binding protein 1a)
- NDE1 (nudE neurodevelopment protein 1)
- NPIPB15 (nuclear pore complex interacting protein family member B15)
- NT5DC3 (5'-nucleotidase domain containing 3)
- OR7E156P (olfactory receptor family 7 subfamily E member 156 pseudogene)
- P3H1 (prolyl 3-hydroxylase 1)
- PADI2 (peptidyl arginine deiminase 2)
- PDPR (pyruvate dehydrogenase phosphatase regulatory subunit)
- PIK3R2 (phosphoinositide-3-kinase regulatory subunit 2)
- PITPNM1 (phosphatidylinositol transfer protein membrane associated 1)
- PLCB3 (phospholipase C beta 3)
- PLCXD1 (phosphatidylinositol specific phospholipase C X domain containing 1)
- PLEKHO2 (pleckstrin homology domain containing O2)
- PRICKLE3 (prickle planar cell polarity protein 3)
- PRKAR1B (protein kinase cAMP-dependent type I regulatory subunit beta)
- PTPRE (protein tyrosine phosphatase receptor type E)
- PTPRU (protein tyrosine phosphatase receptor type U)
- RAB30 (RAB30, member RAS oncogene family)
- RHBDD3 (rhomboid domain containing 3)
- RNF39 (ring finger protein 39)
- RPH3AL (rabphilin 3A like (without C2 domains))
- RTL10 (retrotransposon Gag like 10)
- SCMH1 (Scm polycomb group protein homolog 1)
- SIRT6 (sirtuin 6)
- SLC25A20 (solute carrier family 25 member 20)
- SLC9A1 (solute carrier family 9 member A1)
- SLC9A2 (solute carrier family 9 member A2)
- SNAI2 (snail family transcriptional repressor 2)
- SPINK5 (serine peptidase inhibitor Kazal type 5)
- STBD1 (starch binding domain 1)
- STRA6 (signaling receptor and transporter of retinol STRA6)
- SULT4A1 (sulfotransferase family 4A member 1)
- TESC (tescalcin)
- THBS3 (thrombospondin 3)
- TMC5 (transmembrane channel like 5)
- TMPRSS3 (transmembrane serine protease 3)
- TRIM5 (tripartite motif containing 5)
- TRIM66 (tripartite motif containing 66)
- TRMT13 (tRNA methyltransferase 13)
- UBQLN4 (ubiquilin 4)
- UNC93B1 (unc-93B1 regulator of TLR signaling)
- VAX2 (ventral anterior homeobox 2)
- XYLT2 (xylosyltransferase 2)
- ZBTB22 (zinc finger and BTB domain containing 22)
- ZNF253 (zinc finger protein 253)
- ZNF34 (zinc finger protein 34)
- ZNF76 (zinc finger protein 76)
- ZNF767P (zinc finger family member 767, pseudogene)
